BRD-A98248982_1-(3,4-dimethoxybenzyl)-N-[2-(3,4-dimethoxyphenyl)ethyl]-N-methylpiperidine-3-carboxamide_A375_6.0_h_10.0_um
Homo sapiens, Harmonizome dataset LINCS L1000 CMAP Signatures of Differentially Expressed Genes for Small Molecules

Set type: small molecule perturbation
Association: gene-small molecule associations by differential expression of gene following small molecule perturbation
Measurement: gene expression by L1000 assay

Increased expression (12):
- 1060P11.3
- BZW2 (basic leucine zipper and W2 domains 2)
- FAR2 (fatty acyl-CoA reductase 2)
- FKBP1B (FKBP prolyl isomerase 1B)
- HMOX1 (heme oxygenase 1)
- HOXC10 (homeobox C10)
- LYRM1 (LYR motif containing 1)
- NGRN (neugrin, neurite outgrowth associated)
- NNMT (nicotinamide N-methyltransferase)
- SERPINB6 (serpin family B member 6)
- TSPAN13 (tetraspanin 13)
- ZBTB18 (zinc finger and BTB domain containing 18)

Decreased expression (12):
NFATC3, COL15A1, FLNA, DLK1, DPT, BST2, OLFM4, INAVA, CD164, CCN1, FCHO1, SCGB2A1
